Set: CRCGN014_HEPG2_3H:E12
Species: Homo sapiens
Database: Harmonizome dataset Carcinogenome Chemical Perturbation Carcinogenicity Signatures
Description: xylene mixture (60% m-xylene, 9% o-xylene, 14% p-xylene, 17% ethylbenzene) 38.8 um perturbation at 3 h in HEPG2 (Carcinogenome)
Set type: small molecule perturbation
Association: gene-small molecule perturbation associations by differential expression of gene following small molecule perturbation
Measurement: gene expression by L1000 assay

Increased expression (15):
STK10 CHN1 MAP7 CHMP6 MYLK UBQLN2 CBR3 HERC6 P4HTM CYCS SSBP2 ZBTB18 WDTC1 ANO1 SYNGAP1

Decreased expression (17):
- IARS2 (isoleucyl-tRNA synthetase 2, mitochondrial)
- MAPK13 (mitogen-activated protein kinase 13)
- KDM3A (lysine demethylase 3A)
- OXA1L (OXA1L mitochondrial inner membrane insertase)
- NT5DC2 (5'-nucleotidase domain containing 2)
- DNAJA3 (DnaJ heat shock protein family (Hsp40) member A3)
- CCNB1 (cyclin B1)
- FASTKD5 (FASTK mitochondrial RNA regulator 5)
- CCNB2 (cyclin B2)
- PCNA (proliferating cell nuclear antigen)
- UGDH (UDP-glucose 6-dehydrogenase)
- SNX11 (sorting nexin 11)
- CLEC10A (C-type lectin domain containing 10A)
- PLEKHJ1 (pleckstrin homology domain containing J1)
- FGFR4 (fibroblast growth factor receptor 4)
- ZBTB48 (zinc finger and BTB domain containing 48)
- GADD45G (growth arrest and DNA damage inducible gamma)
